Organism: Homo sapiens
Source: Enrichr library LINCS L1000 Chem Pert
Set type: genes differentially expressed after treatment with a drug or compound
Resource: https://clue.io/

Up-regulated or higher (47):
- ARHGAP29 (Rho GTPase activating protein 29)
- ARL4C (ARF like GTPase 4C)
- ATF3 (activating transcription factor 3)
- BHLHE40 (basic helix-loop-helix family member e40)
- CCNG2 (cyclin G2)
- CD24 (CD24 molecule)
- CDH1 (cadherin 1)
- CHIC2 (cysteine rich hydrophobic domain 2)
- COTL1 (coactosin like F-actin binding protein 1)
- CRABP2 (cellular retinoic acid binding protein 2)
- CSTA (cystatin A)
- CXCL14 (C-X-C motif chemokine ligand 14)
- DDIT3 (DNA damage inducible transcript 3)
- ENPP2 (ectonucleotide pyrophosphatase/phosphodiesterase 2)
- FGFR2 (fibroblast growth factor receptor 2)
- GADD45A (growth arrest and DNA damage inducible alpha)
- HACD3 (3-hydroxyacyl-CoA dehydratase 3)
- HERPUD1 (homocysteine inducible ER protein with ubiquitin like domain 1)
- HOPX (HOP homeobox)
- HPGD (15-hydroxyprostaglandin dehydrogenase)
- HTRA1 (HtrA serine peptidase 1)
- ID4 (inhibitor of DNA binding 4)
- IFI44L (interferon induced protein 44 like)
- IFI6 (interferon alpha inducible protein 6)
- IFIT1 (interferon induced protein with tetratricopeptide repeats 1)
- IFIT2 (interferon induced protein with tetratricopeptide repeats 2)
- IFITM1 (interferon induced transmembrane protein 1)
- ISG15 (ISG15 ubiquitin like modifier)
- KLF6 (KLF transcription factor 6)
- KLK5 (kallikrein related peptidase 5)
- KRT1 (keratin 1)
- LGALS3 (galectin 3)
- LOC100505650
- MT1H (metallothionein 1H)
- MX1 (MX dynamin like GTPase 1)
- MYC (MYC proto-oncogene, bHLH transcription factor)
- PLIN2 (perilipin 2)
- PLS3 (plastin 3)
- POLG2 (DNA polymerase gamma 2, accessory subunit)
- PPFIBP1 (PPFIB scaffold protein 1)
- S100A2 (S100 calcium binding protein A2)
- SPP1 (secreted phosphoprotein 1)
- STC2 (stanniocalcin 2)
- TFPI (tissue factor pathway inhibitor)
- TSPO (translocator protein)
- UGCG (UDP-glucose ceramide glucosyltransferase)
- VCAM1 (vascular cell adhesion molecule 1)

Down-regulated or lower (41):
GREM1 AGR2 C2CD2L LEF1 GSTM3 HLA-DQB1 SLC39A8 CCNE2 FXYD3 ACTN1 F5 CALB1 STOM TFF1 CLGN PUDP REEP1 ALDH3A1 FZD7 BAMBI PODXL HLA-DQA1 MUC1 STC1 MAP3K4
CA2 BTBD3 CDC25A CSGALNACT1 AKR1C3 CCL18 PLP1 TF NAT1 S100P RRS1 CXCL9 ADM MFAP5 SLC1A1 TCN1

Gene set: LJP005 MDAMB231 3H-NVP-BEZ235-0.04
